Organism: Mus musculus
Source: Enrichr library RNAseq Automatic GEO Signatures Mouse
Set type: genes differentially expressed between conditions of a GEO RNA-seq study

Up-regulated or higher (250):
Arhgap45, Hlx, Tbc1d4, Ly6c1, C1qc, Ms4a6d, Ctsc, Adgre1, Hck, Il6, Fes, Wdfy4, Tnfrsf1b, Fyb1, Fermt3, Esam, Vav1, Msn, Slc11a1, Itgax, Tgfbr2, Vsir, Lrg1, Olfml3, Soat2,
Acer2, Spint1, Osmr, Fcgr4, Sh3tc1, Tcirg1, Igsf6, Lcp2, Itgb5, Cst7, Adcy4, Trim30a, Lyz2, Ptpn6, Gfap, Fcgr3, Slc2a1, Fcgr1, Cx3cr1, Helz2, Fgd2, Rasal3, Pik3cd, Csf2rb, C3,
Csf2rb2, Cd300c2, Tnfsf8, Uba7, Lyn, Itga6, Siglece, Plekhg4, Clec4a3, Lsr, Tlr13, Tagap, Laptm5, AI607873, Man2b1, Abca9, Spi1, Klhl6, Gvin3, Tlr1, Cyth4, Fcrl2, Csf1r, Ccr5, Hpgds,
Robo4, Gngt2, Elf4, Cebpd, Fam187a, Ifitm1, H2-Q7, Lrrc25, Stat3, Ccl12, Pycard, Arpc1b, Tal1, Rab32, Adgrg1, F11r, Fcgr2b, C5ar1, Flt1, Ifitm2, Gm20605, Inpp5d, Lag3, Cfh, Trem2,
Csf3r, Ctsz, Cd48, Mafb, Clec2d, Slco2b1, Cd37, Itgb2, Elk3, Pear1, C1qa, Cd14, Myo1f, Ly6a, Pik3ap1, Rab3il1, Plcg2, Cd22, Tmem119, Bin2, Scgb3a1, Atp8b1, Slc52a3, Ucp2, Slc38a5,
Ikzf1, Cp, Asap3, Arc, Hexb, H2-D1, Naip2, Mpeg1, Gimap4, Dock2, Cldn5, Atp2a3, Oas2, Gcnt1, Nos3, Runx1, Ifngr1, Cd244a, Fgd5, Phyhd1, Cd300lf, Cyba, Tmem176b, Icam1, Cd33,
Ptprc, Tnfrsf1a, Fam110d, Lrig1, Ifitm3, Btk, Pglyrp1, Ctsh, Tspo, Il1r1, Galnt15, Capn3, Irf8, Ly86, Bst1, Tmem176a, Dusp1, Sbno2, Podxl, Lcp1, Slc12a7, Jak3, Apobec1, Mylip, Nckap1l,
Cd180, Xdh, Card10, Plce1, Slc39a2, Treml2, Ch25h, Sting1, Apoc1, Apobec3, Kcnk6, Psmb8, Klf2, P2ry6, Gpr84, Sipa1, Igfbp7, Ctss, Bcl3, Itgam, Kank3, Abi3, Liph, Vwf, Nr4a1,
Lgals3bp, Tyrobp, Ifi30, Rps6ka1, Apbb1ip, Slfn2, Heg1, Pld4, Fn1, Adcy7, Il6ra, Rassf4, Bmf, Rab27a, Ptpn1, Pirb, Unc93b1, Socs3, Ncf1, Tnfrsf9, Fgl2, Plek, Acvrl1, Insl3, Hk2,
Gmip, Spry4, Spata13, Fcer1g, Sox18, Lpcat2, B3gnt3, Serpina3n, Slc14a1, H2-K1, Tgm2, Gpr35, Lgals9, Parp14, Grn, Naip5, C1qb, Bcam, Cyyr1, Hcar2, C4b, Rac2, Ifi204, Il4ra, Ahnak

Down-regulated or lower (250):
Ndufs6, Tmem14a, Uqcrq, Bloc1s5, Yaf2, Ift70b, Stmn3, Tnnc1, Tafa2, Rflnb, Sgsm1, Ass1, Ube2k, Calm2, Sucla2, Stau2, Ndufc2, Zfp968, Nrip3, 2310030G06Rik, MARC2, Coxfa4, Zfp367, Tmem254, Dgat2,
Spint2, Neurog2, Zmat2, Minpp1, Avpi1, Pak1, Pdha1, C1d, Nell1, Btf3l4, Synpr, Aldh6a1, Sdhb, Ccnq, Sqle, Sox4, Jsrp1, Sephs2, Myl4, Uqcc2, Gabra1, Rasl11b, Nfyb, Mcm8, Uqcr10,
Mat2b, Gar1, Fsbp, Gm14288, Pdap1, Rab6a, Parn, Pcp4, Yeats4, Taf9, Slc25a16, Hint1, Abi3bp, Fis1, Cdc42se2, Cfap20dc, Kcnab1, Trappc2b, Xlr3b, Psmb7, Mrpl20, Emc4, Elavl2, Dynlrb1, Tceal6,
Pir, Ruvbl1, Sec22a, Mtres1, Hpca, Gm8108, Haus1, Rnf11, Cplx3, Bex2, Spock3, Aldh1a7, Krt77, Rbm3, Fgf12, Pcnp, H1f0, Pcdh20, Bace2, Cisd1, Acp1, Arl4a, Fmo2, Hmgb3, Cox7c,
Cops5, Cabyr, Atp5mc2, Fndc10, Ddx50, Babam2, Kcnj2, GM20721, Cirbp, Ptbp2, Trim23, Spag7, Lrrc17, Rab5a, BC031181, Cox6c, Ppp2r3c, Pdzd11, Pspc1, Arl6ip4, Ndufc1, Rpe65, Insig1, Racgap1, Ola1,
Myo18b, Ndufb9, Selenow, Ift81, Sst, Ndufb4c, Rab39b, Fundc1, Nkiras1, Cav2, Pou6f2, Dynlt3, Rab33a, Ypel5, Surf1, Nrn1, Ndufa12, Fabp3, Hpgd, Ppa1, Grpel1, Commd9, Nipsnap2, Inmt, Rorb,
Pkia, Triqk, Septin6, Serinc1, Apln, Pak5, Fam241b, Psma6, Armcx5, Itfg1, Pdzph1, Cox5a, Sub1, B230217C12Rik, Gm10053, 1110065P20Rik, Sumo2, C130074G19Rik, Cops9, Fgf9, Snx4, Mmachc, Igfbp2, Sdr39u1, Nudt2,
Edn3, Rasgef1c, Upk1b, Tmem144, Pmepa1, Atp1b1, Slit2, Pnpo, Msl3l2, Oip5, Phyh, Baiap2l2, Rars2, Gdf10, Hecw2, Vipr2, Kcne4, Snca, Yy2, Cnbp, Zwint, Fkbp3, Clybl, Tmem242, Eif2s3x,
Gm14305, Pgam5, Mdfic2, Vmp1, Cgref1, Nrep, Thap12, Stmn4, Tmem42, Resp18, Neu2, Bod1, Timm8b, Gstm5, Vma21, Manea, Ramp1, Dbp, Cebpzos, Cep20, Rgs7, Cfap70, Rad51ap2, Gsr, Cox7b,
Anp32a, Ccne1, Col25a1, Atp5mf, Pgrmc1, Atp5mk, Uxs1, Cpped1, Cox14, Pygm, Timm23, Nsg2, Eef1e1, Ccl17, Elovl4, Ap1s1, Plac9, Zfp938, Micos13, Scg5, Eloc, Apoo, 1110004F10Rik, Ndufb4, Atp6v1e1

Gene set: Pool-Seq Optimized Cost-Efficient Scalable GSE125567 1
Study: GSE125567
